Satb2 (DataSet_11_316)
Mus musculus, KnockTF

Method: differential expression after knockdown or knockout of a transcription factor or cofactor; direction is not given

Most changed genes, in the source's order (200):
Enpp7, Ifi44l, Cfhr2, Mme, Apoa4, Sis, Gip, Apoa1, Oas1f, Lyz1, Ppp1r36dn, Elfn1, Gpr22, 2010106E10Rik, Ces1c, Otop3, Slc26a6, Neto1, 3100003L05Rik, Ppy, Tm4sf4, Abcc2, Fabp1, St6galnac1, Ocm,
Apoc3, Zpld1, Abca12, Cfi, Syt6, Rbp2, Tmem92, Npc1l1, Nxpe2, Hcn1, Fabp6, H2-T27, Pdzk1, Ptgdr, Treh, Cyp3a11, Fst, Lgals2, Scg2, Mttp, Grin3a, Acot12, Fam20a, Gsdma2, Bank1,
Gm5460, Ppef1, Gm2447, Mal, Nat8, Cyp4x1, Gabrg3, Prl2a1, Myrfl, St8sia6, Col6a6, Cnr1, Adh4, Calb1, Npl, Enpp3, Myo18b, Atp12a, Barx1, Gm6249, Adh6a, Sox17, Fcer2a, Aqp8, Lct,
Rdh7, Slc26a9, Acat3, Cps1, Bcl2l15, Ces1b, Alyreffm1, Robo2, Myrf, Gulp1, Onecut3, Col8a1, Habp2, Lhx5, Add2, Pbp2, Tekt1, Bbox1, Gsta2, Chst3, Kcnj16, Aqp7, Ccl25, Slc6a19, Klra6,
Slc6a3, Cmah, Olfm4, Pzp2, Serpina1b, Cyp2a5, Adrb3, Aknad1, Akr1b7, Gpbar1, Gml, Ano3, Cyp2c70, Bhlhe22, Sp8, Fgf15, Cyyr1, Sparcl1, Pla1a, Hoxc10, Cubn, Snca, Hpx, Akr1c18, Spta1,
Cacna1i, 4933407L21Rik, Impg2, Cd79a, Cyp2d9, Hdac9, Ca1, Blk, Cbln1, Sapcd1, Slc19a3, Map3k19, Npffr1, Kcne2, Klhl14, Hsd17b6, Foxl2os, Kcnj5, Eno4, Gpr83, Ces2f, Anpep, Arhgap20, Cidea, 1810065E05Rik,
Ghrl, Ly6d, Wfdc15b, Soat2, Lbx1, Frzb, Wfdc12, Eef1a2, Kcnn3, Gm5176, 4930556J02Rik, Piwil2, Wnt4, Paqr9, Krt6a, Scn8a, Cndp1, Fndc5, Ptprq, Ccl7, Emx2os, Pla2g4d, Pak3, Acss3, Pcdh15,
Pax5, Creb3l3, C1qtnf7, Galr1, Sprr2h, Cyp3a44, Ms4a1, Erc2, Ace2, Ntrk3, Hcrtr2, Ear2, Cabp4, Acsl6, Wnt9b, Nxpe5, Foxf2, Sema3g, Btla, Atp7b, Agbl2, Gbp10, Mef2b, Atg9b, St8sia5
